NR2C2 knockdown 96h MCF7
Homo sapiens, Enrichr library L1000 Kinase and GPCR Perturbations

Set type: genes differentially expressed after knockdown, knockout, mutation or overexpression of the named gene
Resource: https://clue.io/

Up-regulated or higher (300):
EIF1B, GNL2, PKDREJ, L3MBTL1, TEC, PRAMEF12, SMCP, PGLYRP4, PDE12, ARMH3, UBE2A, RNF8, ACTL7B, IZUMO4, AVPR1A, GPR35, CASP10, ASPHD1, COX11, RBBP9, UGP2, SLC28A2, CCDC28B, ADAM20, TMPRSS6,
RNF40, SYT5, CHRNB4, RPS16, ACVR1B, ADRB3, ETS1, INSRR, TUSC2, DENND6B, NFKBIB, ERICH1, HCG4B, AGFG1, CHAT, XYLT2, ALX3, SMG6, TAF5L, PSORS1C1, OR1E1, CACNA1H, ZC3HAV1, NDUFA2, GHSR,
RGS7, HEMK1, PLA2R1, ASMT, MTNR1B, NCR1, ULK4, ATXN7L1, DOCK9, ALDOA, TSBP1, FOXP3, ZNHIT1, ARHGEF15, PREX2, CYLC1, CST8, DDX25, ABCB9, ANKMY1, YTHDF2, CER1, SLC6A2, TAAR3P, SNX6,
OR7E156P, PHF7, TAS2R3, TEX28, ELL, NEUROD4, KLF8, TBC1D22A, FUT5, TRIM10, EIF3M, SLC30A4, ATAT1, BTRC, MKRN7P, CCDC7, CARTPT, RAB1A, INCENP, BTN1A1, SEPTIN6, SEZ6L, DNAH2, PRDM5, RSPH14,
SPACA1, CA5B, TRIM62, OCRL, LDHA, FGF23, H2BC10, MYO15A, ORC4, GRK4, OR7A17, LOC100287483, R3HDM1, SLC25A6, MROH7, CHRNE, POTEKP, LATS1, PDE6B, SYT13, MYRF, KCTD17, MRPS2, GRIA3, LRRN2,
ZNF668, MECP2, APOL5, PPIE, MASP1, KRT19, PER2, MS4A5, TMEM127, BCAN, SOCS6, HCRT, ZCWPW1, ZHX3, GUCY2F, NOVA2, DTX3, DRC11, MTMR10, KIR3DL1, C14ORF56, ZNF335, SDHAF1, CDKL5, DGUOK,
KIR2DL1, SCTR, KIAA1654, ZZEF1, ZNF460, CSPG5, RTCA, SPR, RPL28, KCNA4, CHRNB3, CHRNA2, FRMD1, MYOC, PRKACG, KIR2DS4, NUP214, GFRA2, HPS1, CNDP2, EPB41L5, KCNQ3, DLGAP1, SDK2, PKNOX2,
ZNF132, NPY5R, PPP1CC, NAT9, SMG9, KIR3DX1, LPAR3, KANSL3, STK11, TMEM242, POLR2A, MFSD12, KAZN, MYCT1, MTERF4, ADCYAP1R1, CDON, BTNL2, COPS7B, DECR1, IGSF9B, FGF16, ITGB3, PEX5, STX4,
INPP4A, BEND5, TM9SF3, CHRNA3, BICDL1, EFHC2, ADAM18, DPYSL4, OR12D3, IRF4, CNTN2, CEACAM3, CCR8, H2BC5, TNPO3, RPL3, PTGIR, SP2, NPY6RP, H2AP, KANK3, ZFAND1, ASMTL-AS1, IFNA2, PIN1P1,
RPS14, KIF1A, COLQ, DCHS2, SLC2A1, RPS17, FBXW4P1, KCNE2, ZC4H2, CSN1S1, MRPS12, SSBP1, ARHGAP33, GDF5, TNKS, TRPC3, BTBD7, ALKBH4, ZBED4, RBM3, LCOR, ELAC1, CZIB, BTG4, UTP18,
DDX3X, TESPA1, ZKSCAN5, RPL36AL, RPS6KA6, UBQLN3, SLC1A4, HSF2, OR3A1, SLC66A3, REEP4, KLRD1, DRD2, PRPS1L1, GP9, DCLK2, SMAD9, USP12, NPPC, BUD31, LILRA3, OGG1, CTAGE11P, PCDH11X, MFAP3L,
PKIA, RPL29, KIAA0408, POLL, OR10H2, CNNM1, ZNF235, LRRC75B, OR1F2P, ATP5MC2, ACOT11, UBE2D4, LOC100129648, S100G, ZNF639, INO80D, SLC25A38, PPP1R7, GPR173, SEMA6D, VIPR2, ABTB2, TMEM222, STK25, B9D2

Down-regulated or lower (300):
NAG18, LY6G6E, ADAMTSL2, CDH20, CHRNA4, ZBTB7B, CNGB3, HCRTR1, MAP2K7, PTBP3, RPL24, SSR1, SOX14, UTF1, TEX12, DDX28, LOC100508797, MRE11, TRIP11, GRM1, PIWIL1, ZNF221, COL8A1, TACSTD2, ITGB1,
CDY1, GON4L, HCN4, FBXO22, STAMBPL1, HABP4, PPP1R3A, IL17A, DRD3, ATP1B4, NF1, OPRM1, BPNT1, AP3B1, PPP1R37, GARNL3, KCNC2, CCDC33, P2RX2, MTMR8, TPT1, TUBA1C, PHF3, TRBC2, H4C13,
TAS2R16, DIAPH2-AS1, OR2J2, APBB1, SHH, FABP2, PURG, OGFOD2, SNHG3, VENTX, ZNF780B, LPAL2, ATF6, VDAC1, EPO, PTAFR, GLRA3, ICAM5, HOXB8, GAD2, GDAP2, HOXA2, PAQR5, PCDHA10, POLG,
B3GALT1, KRT84, NRIP2, IGH, EMX1, REPS1, RASAL2, LOC100131532, RXYLT1, ABCB11, RPL5, B4GALT7, HEXA-AS1, FBXO4, FAM215A, NTN3, C13ORF41, CCDC82, C3orf36, GIPR, NAA50, ADAMTS8, ATP2B3, RUNX2, MYH14,
PADI4, IKZF4, PLAAT2, TGOLN2, ZBTB7C, PPY2P, SPAG7, HMGB1, ADCY10, WAPL, DIAPH3, PRY, PCDHB17P, RPL18, TRPM3, PHF24, TEX13A, XBP1, RPS6, PRKCG, TRMT44, RPL11, TRPV1, ODZ3, IFNA8,
CD4, GCM2, LCAT, DYRK1A, IDI2-AS1, SLC17A6, CCDC144A, SYCE1L, CFAP74, MAPK1IP1L, NRAP, ANKRD36BP2, GRK2, KRT83, NPVF, SEMA6C, KCNV2, OR7E87P, CDK13, GPR25, CBLN1, LOC100506571, LRIT1, ZKSCAN3, LARGE1,
PCNX1, TTTY2, KRTAP9-9, CRYBB1, PAX3, RPAP2, SPTBN5, EXOC6B, RGR, GPR135, EDN3, BTF3P11, MAU2, NMBR, HLA-DRB4, FAABTP, CEP295, NUP85, MTOR, MEAK7, CNGB1, CALB2, MINAR1, GPX5, CPSF7,
THPO, JAK3, HERC4, NIN, KCNJ5, POLH, OTUD7B, GGNBP2, RARS2, SCAND2P, CNTN5, SCARF1, NABP1, MAST1, SLC5A12, ADRA1B, FBXO40, PCYT1A, CLCA3P, PDE6H, TEF, RPL23AP53, TAPT1, PRSS23, THAP3,
LFNG, SCNN1D, RCE1, LOC100130331, RC3H2, KRT36, SH3GL2, ATAD5, RPL13, GJA8, GPR68, DKFZP547G183, SIRT5, SLC3A2, CFAP68, ANP32A-IT1, PLEKHH3, PDSS2, THOC5, JPH3, HRH4, TOP3B, NDUFAF5, LOC100131298, MC2R,
DOP1B, FOXL1, CRHR2, AHI1, LOC1720, LHCGR, AOC2, SCN2B, PRO2012, TUB, CLCN1, IMPG2, GNAT1, PCDHB8, FES, TUBA1B, DDR1-DT, UNC93A, PIWIL2, MYO7B, A4GALT, RAD51B, POU2F3, ERC1, MAPK9,
KRTAP4-7, FAM224A, ALOX12B, CAMKK2, EDDM3A, CACNA1A, NFX1, ANAPC13, CYP2W1, PCDHGB5, SLC25A16, MSR1, AKIRIN2-AS1, ZSWIM1, PDE6C, NME8, WDHD1, AMELY, FOXB1, IL27RA, TMC7, CD300C, ZNF257, COX4I1, CPNE6,
CNPY4, KNL1, AMELX, TONSL, NKX2-8, ST14, DOCK5, PCDHA2, E2F4, PPIAL4A, TRPV6, TLL1, NEUROD2, SFRP5, ZNF682, NEU3, OSM, CALML3, CATR1, BRME1, MGC4859, PAX4, QPCTL, SYNE1, TAS2R8
